Organism: Homo sapiens
Source: KnockTF
Method: differential expression after knockdown or knockout of a transcription factor or cofactor; direction is not given

Most changed genes, in the source's order (500):
IL6, SNORA14A, PSG4, SERPINB5, TNFAIP6, CSF2, CENPE, TM4SF19, PSG5, PSG7, THBS1, H2AC15, ORM2, C1QTNF9B, TGFB2, KRT34, ANKRD1, ADAMTS6, BNC1, GADD45A, TM4SF18, PTHLH, ANKRD12, TRIM31, SNORD75,
TMTC1, SLC7A2, HS3ST3B1, SCEL, HAS2, HMOX1, FGF1, OR2L8, PSG3, NAV3, GEM, SERPINA3, RPPH1, ESM1, ASS1, CCDC80, SERPINB4, CHN1, GALNT12, SERPINE1, ALOX5, SSX7, DHRS3, SPANXB1, CEP15,
GPR160, PPP1R15A, GRB7, MPZL2, KRT81, PECAM1, HBEGF, SPANXC, PPP1R1B, EFEMP1, FRMD6, ADAMTS5, IGFBP5, CLDN7, BAMBI, RASGEF1B, CENPF, TERC, SGK1, ELF3, SNORD1B, CDH1, DNER, CPA6, CFAP47,
INHBA, TNFRSF9, CP, DDX21, KBTBD8, ALPK2, H1-5, RAB3B, AKAP12, ABI3BP, RBMS3, SNAI2, DYSF, GBP5, ZNF578, SLC44A2, SNORD50B, ERBB4, SERPINB3, S100A9, TRIP11, TNC, VTRNA1-1, FSAF1, OR2J3,
POU2AF2, SPOCK1, PDCD1LG2, MIR320C1, TSPAN1, DKK1, HLA-DMB, MOXD1, SLC16A3, DOCK2, CD9, SBDS, PLAT, POPDC3, PRLHR, IL7R, SLC46A3, ITGB8, DOCK4, GFRA1, PSG11, OR8B8, CHUK, GPRC5C, ELOVL4,
STK33, ANGPTL4, ICAM2, PSORS1C3, FGF5, TNS1, SNORD25, XAGE5, TAS2R4, UGT2B10, FAM177A1, JUN, ANK2, MATN3, ANTXR1, EGR1, MXRA5, PLA2G10, HOXC9, SPARC, FN1, TTC41P, FAM20A, EDN1, CLK1,
TPR, SLU7, KRTAP19-5, ADGRG6, SHISA3, SLPI, DPYSL5, RNASE2, RND3, DDIT3, ESF1, AMPH, CHAC2, PDE1C, PHLDB2, SNORD101, IDO2, LPXN, EIF5A2, LINC02877, QPCT, ANGPT2, ADAMTS1, CYRIA, PIGK,
GNAO1, PDGFRL, KITLG, CCNA1, LRRN4, WDR48, PPIF, BAALC, ANO4, RPL22L1, SNORD27, VSNL1, ABCA1, MLF1, CKB, VNN2, MIR30A, MYCNOS, ATP8A1, SPHK1, HIGD1B, GLT8D2, TTF1, CLCNKA, AKAP9,
MCM10, TMEM45A, BCAS1, TNFAIP3, CADM1, NDUFAF1, S100A4, OR1A1, ODC1, KRT19, GPC6, TMEM216, FAM167A-AS1, RBM47, DNTTIP2, VN1R4, CALD1, TUFT1, SLFN14, CDC42EP3, GFM1, SCARNA7, BCCIP, ABCE1, NR3C2,
SMOC2, LAMC2, LOC400891, BIN2, CST9, ASPM, KIRREL3, TACSTD2, OR4F4, UACA, HAT1, ETV1, RRN3, CA12, DCLK1, CEBPD, MUC21, SEMA7A, POPDC1, CSTL1, HBE1, ZNF737, MAPK9, ARMCX4, RRP15,
H2AC20, TAGLN, TMEM132E-DT, METTL8, S100A5, LDOC1, CEP126, ITGB4, CPM, OR2T29, ZNF22, HPCA, ROBO1, MRPS18C, ENTPD7, GDAP1, CCDC146, EDAR, CD274, DDX60L, ZNF699, PTGER1, TOX, HSPA2, ALDOC,
SNORD30, DPH3, H2BC13, GPR63, ZNF280A, CDH20, OR2T10, GABRG2, SNORD38B, OSBPL6, OR52N5, AOX1, F7, PNPT1, CHL1, GNL3, GPA33, H2AC8, CDKN2AIP, SMPDL3A, TAS2R46, RPF2, OR2J2, FNIP2, LYG2,
E2F7, LHX1, CSAG1, KPNA4, EPS8L3, ZNF563, SYT13, OR5AP2, DCPH1, SNORA14B, SOAT1, GPR148, DEFB134, DNAAF11, WNK3, TPH2, AKR1C2, CHST11, STOML3, SGMS1, PRSS23, OR6N1, MTHFR, SLAIN1, CEP290,
RAB27B, VPS25, SFRP1, STING1, ARHGAP24, OR5L1, ZDBF2, CREB5, IDO1, FAM47E, IRAG1, TIMM9, MGST1, EPHB1, TIPARP, DHODH, MAK16, PLA2G6, ZFHX4, H1-1, RASL10A, ARHGEF26, KHK, MTMR7, SGPP2,
WDR4, LRRC40, WDR43, SNORD45B, FBXL16, DOCK10, XPO4, TSPAN2, RNF182, OR4K1, CCL3, ST6GALNAC2, ARMCX5, SNORD47, TAF1A, SPRY1, RBP1, DSC2, TMT1B, MYLK2, GLIPR1L1, FRG2C, GTPBP4, CYP24A1, TTC27,
ARRB1, MIR218-1, C1QTNF6, UCP2, PRKAB2, PLAU, RGS4, LRIT2, AKT3, GOLGA4, ADAM12, OR51A7, WDHD1, CAPS2, CMTM3, ADCYAP1, SNORD24, PSD3, BMAL1, LTV1, LOC646214, KTN1, VEGFC, NCALD, LAPTM5,
MIR34B, ZNF837, OR9I1, LGALS9, VTRNA1-3, EEA1, GAL3ST2, SCN8A, FAM30A, C10orf88, KIF20B, MTX2, DEFB105B, PDE7B, FLRT2, GNGT2, TAAR6, ARMCX6, SLC16A7, CGB3, CXADR, SEMA3C, DPPA3, MIRLET7F2, CAPG,
TCN2, C1D, ADAP1, RRN3P1, ABCC4, MIR124-1, KRT5, OR4C13, QTRT2, ALKBH8, MIR30C2, HLA-DPA1, ZNF540, MAMLD1, TTC39B, SPATA12, WNT5A, CCDC88A, VGLL3, FBXO15, PLCH1, GPR25, BIRC3, BMPR1B, H2AC6,
RPS5, THAP1, RBM46, HECW2, TRIM36, POLR2L, SNORD81, DDAH1, MVP, PUS7, NRG1, JUP, CCL20, CGB1, CYP17A1, UTP20, PKDREJ, TTPAL, STEAP3, C3, CFB, SEZ6L, ZNF721, RIOK2, BTN3A1,
TMOD1, ZNF117, PPP4R2, PMEPA1, SLC27A2, BTG3, TMEM45B, HSP90AA6P, BFSP2, CD70, CENPQ, TRPC6, CSGALNACT2, OR51E1, UTP15, ZDHHC14, ZNF43, ACSL4, TAS1R2, IL13RA2, FASTKD2, SNORD116-11, ZNF141, OXCT1, RAD54L2

Perturbed factor: RELB (DataSet_03_226)
